# PPP6C

Organism: Homo sapiens
Source: Harmonizome dataset CM4AI KOLF21J CRISPRi Gene Perturbation Atlas
Set type: gene perturbation
Association: gene-gene perturbation associations by differential expression of gene A following perturbation of gene B
Measurement: gene expression by RNA-seq

protein phosphatase 6, catalytic subunit. This gene encodes the catalytic subunit of protein phosphatase, a component of a signaling pathway regulating cell cycle progression. Splice variants encoding different protein isoforms exist. The pseudogene of this gene is located on chromosome X. [provided by RefSeq, Jul 2008] (NCBI Entrez Gene Database, 5537)

Increased expression (320):
ESRRB, TMEM240, CAPN3, SH3RF2, ADAM28, POMC, RGL4, HIP1R, ANO3, TM9SF1, RELT, PLA2G4B, F3, CCDC85A, OSBPL7, KCNAB3, STARD5, FLT3LG, S100Z, DCST1, ITGB1BP2, CCDC159, ADAM11, ACTRT3, BCL6,
NPIPB15, TSHR, ANAPC2, FBXO32, AP5S1, PLAC8L1, LAYN, ROBO4, KNG1, DUSP15, CCDC142, LRRC56, HPCAL4, RSPH6A, SH2D7, BTK, PCDHB9, SPX, RUNDC3B, CD1D, FUCA1, FAM24B, PNMA3, GHRL, HSD3B2,
HNRNPA1L2, C14orf39, CRIP2, LRRC66, ECEL1, OXT, GRIN2C, CORO6, MPZ, DENND6B, RSPH1, THSD1, KLLN, SPN, KCNE2, ZNF324, ASB14, FNDC7, SNAP25, SIRT2, UQCRHL, GPR22, FBLN7, SERF1B, H2BC10,
THRSP, ZNF610, RGPD4, MOGAT3, ZNF879, SACK1A, LOC114841035, TRMO, CCN3, IRAG2, EIF2S3B, GPR35, CNNM4, SCN4B, BCAN, RSPH4A, LMNTD1, CMKLR1, GCSAM, TEP1, GDF5, NSG2, AJM1, THSD8, APP-DT,
C17orf114, C8orf90, LOC124904542, SPDYE12, OR52P1, H3C4, CFAP90, CCDC196, PLPPR2, PLPP7, KASH5, CLBA1, PABPC1L2A, CASKIN1, PRB2, PCDHA1, CAPN14, IZUMO4, DNAI2, ZNF597, AKAP6, GJA9, CCDC110, NAPSA, HTR6,
NECAB2, SLC6A1, PROKR2, ARL5C, TFPI, VCX3B, RBM46, MTMR11, BARX1, LECT2, BMI1, PDE1A, REC114, MYH15, TLR3, NPIPB9, TNFRSF18, TUBA3D, C1orf87, TP73, GSTT2, SSUH2, SYNE1, GSTT2B, CXCR2,
GET4, DGCR6, INHA, WFDC6, SCT, HPX, NPFFR1, SH2D4B, PEBP4, NDNF, GPR12, EFCAB9, APBA1, BAIAP3, TMCC2, NPPA, EBF2, GFI1B, TSNAXIP1, SRRM5, MRLN, GRIN1, SLC13A5, OR56A1, SIT1,
KCTD21, CCDC27, CTSF, DND1, HIGD2B, AOAH, CSDC2, CDH26, NOTCH4, DAGLA, MRGPRF, CLEC18B, CXorf58, PATL2, SNAP91, GDPD5, MORN5, CSRNP1, RASGRP3, SEC14L4, ALS2CL, SLC45A1, SIAH3, INF2, FBXL22,
ZNF599, ABCB9, LY96, EPHA5, ZNF750, GALNTL6, DCAF12L1, CELSR3, TPPP, ANGPTL3, ITIH4, ATAD3C, MST1, BLOC1S3, RNASEL, ABCA2, TMEM86B, CD86, KCNH6, ZNF404, GRM2, CIB4, MADCAM1, A1CF, SLC34A2,
POU5F2, C17orf78, COL11A2, AKR1B15, CHRNB2, STK31, GABRD, CPM, GPD1, PODNL1, SPTB, CYP2B6, SLITRK3, LYZL1, PAOX, FAM47E, ALOX5AP, ARFRP1, ERVH48-1, SLC4A4, PHF21B, FTCD, PRPF3, NDUFAF4, TMEM11,
PANK2, TAF8, LMOD1, PEX13, NAE1, RANBP10, NAPG, SIL1, SNW1, SLMAP, ZNF548, RAB3A, ADORA1, DLG5, GRHL3, C10orf143, DUSP16, EID3, CCDC106, EPOR, LRP2BP, TMC7, TSPEAR, FAABTP, CD44,
EME1, WNK1, XKR6, AP3S2, DYNLT5, RHOBTB1, MXI1, MBNL1, RPL36A, CHCHD3, SERINC3, SLC35G2, LUZP1, XPO4, RIC1, PTPN23, SHISA9, HPRT1, NOAZFP, CMAS, IRF3, LDAF1, UQCRC2, RBM47, UCK2,
AFMID, TNRC6B, BPNT2, COX11, GNG12, VPS25, GSDMB, SMUG1, DPP3, CLK4, ADAMTS1, NTRK3, SOCS5, PHACTR2, TMEM45A, THAP11, PTPRD, PSMB1, DAXX, TMEM160

Decreased expression (138):
- FIZ1 (FLT3 interacting zinc finger 1)
- PIGB (phosphatidylinositol glycan anchor biosynthesis class B)
- ZNF584 (zinc finger protein 584)
- JAKMIP3 (Janus kinase and microtubule interacting protein 3)
- PLIN5 (perilipin 5)
- ZNF668 (zinc finger protein 668)
- RBP5 (retinol binding protein 5)
- SH2B1 (SH2B adaptor protein 1)
- CABYR (calcium binding tyrosine phosphorylation regulated)
- LPAR2 (lysophosphatidic acid receptor 2)
- PSORS1C2 (psoriasis susceptibility 1 candidate 2)
- GFOD1 (Gfo/Idh/MocA-like oxidoreductase domain containing 1)
- SCYL1 (SCY1 like pseudokinase 1)
- CYP11A1 (cytochrome P450 family 11 subfamily A member 1)
- METTL24 (methyltransferase like 24)
- PARP15 (poly(ADP-ribose) polymerase family member 15)
- C4orf33 (chromosome 4 open reading frame 33)
- SLC8A3 (solute carrier family 8 member A3)
- SHOX (SHOX homeobox)
- POTEI (POTE ankyrin domain family member I)
- HIGD1B (HIG1 hypoxia inducible domain family member 1B)
- SULT1A2 (sulfotransferase family 1A member 2)
- CHAC1 (ChaC glutathione specific gamma-glutamylcyclotransferase 1)
- CC2D2B (coiled-coil and C2 domain containing 2B)
- FBXO4 (F-box protein 4)
- SOX10 (SRY-box transcription factor 10)
- MKX (mohawk homeobox)
- MFSD6 (major facilitator superfamily domain containing 6)
- BTN3A1 (butyrophilin subfamily 3 member A1)
- OVCH2 (ovochymase 2)
- WSCD2 (WSC domain sialate O sulfotransferase 2)
- SLC10A3 (solute carrier family 10 member 3)
- BTBD18 (BTB domain containing 18)
- FAM81A (family with sequence similarity 81 member A)
- CPT1A (carnitine palmitoyltransferase 1A)
- TMEM187 (transmembrane protein 187)
- CCDC152 (coiled-coil domain containing 152)
- SPIN2A (spindlin family member 2A)
- ZNF449 (zinc finger protein 449)
- SPATA18 (spermatogenesis associated 18)
- FKBPL (FKBP prolyl isomerase like)
- CCDC183 (coiled-coil domain containing 183)
- PCDHA11 (protocadherin alpha 11)
- PCDH19 (protocadherin 19)
- CFAP418 (cilia and flagella associated protein 418)
- ATP10D (ATPase phospholipid transporting 10D (putative))
- ABTB1 (ankyrin repeat and BTB domain containing 1)
- SRPX (sushi repeat containing protein X-linked)
- ARHGAP24 (Rho GTPase activating protein 24)
- SPA17 (sperm autoantigenic protein 17)
- ITGA5 (integrin subunit alpha 5)
- SYN1 (synapsin I)
- TTL (tubulin tyrosine ligase)
- DCK (deoxycytidine kinase)
- CASP9 (caspase 9)
- LSG1 (large 60S subunit nuclear export GTPase 1)
- FAM169A (family with sequence similarity 169 member A)
- C15orf40 (chromosome 15 open reading frame 40)
- WBP2 (WW domain binding protein 2)
- FNTB (farnesyltransferase, CAAX box, subunit beta)
- RGL1 (ral guanine nucleotide dissociation stimulator like 1)
- ZNF793 (zinc finger protein 793)
- ZBED3 (zinc finger BED-type containing 3)
- LTO1 (LTO1 maturation factor of ABCE1)
- HMGN2 (high mobility group nucleosomal binding domain 2)
- CRISPLD2 (cysteine rich secretory protein LCCL domain containing 2)
- SLC43A1 (solute carrier family 43 member 1)
- GREB1L (GREB1 like retinoic acid receptor coactivator)
- PGBD1 (piggyBac transposable element derived 1)
- TPD52L2 (TPD52 like 2)
- GID4 (GID complex subunit 4 homolog)
- CPOX (coproporphyrinogen oxidase)
- SLC37A4 (solute carrier family 37 member 4)
- RAD9A (RAD9 checkpoint clamp component A)
- DAB2 (DAB adaptor protein 2)
- FKBP1A (FKBP prolyl isomerase 1A)
- CAV1 (caveolin 1)
- EZH1 (enhancer of zeste 1 polycomb repressive complex 2 subunit)
- MARCHF5 (membrane associated ring-CH-type finger 5)
- UCHL3 (ubiquitin C-terminal hydrolase L3)
- C10orf88 (chromosome 10 open reading frame 88)
- POLR3H (RNA polymerase III subunit H)
- H2AC11 (H2A clustered histone 11)
- LINC02983 (long independently transcribed non-coding RNA 2983)
- GIPC2 (GIPC PDZ domain containing family member 2)
- GLRX2 (glutaredoxin 2)
- ATP8B3 (ATPase phospholipid transporting 8B3)
- HSD17B6 (hydroxysteroid 17-beta dehydrogenase 6)
- BFSP1 (beaded filament structural protein 1)
- DHRS4 (dehydrogenase/reductase 4)
- CACNA1E (calcium voltage-gated channel subunit alpha1 E)
- PSMG3 (proteasome assembly chaperone 3)
- UNG (uracil DNA glycosylase)
- TPRN (taperin)
- CNEP1R1 (CTD nuclear envelope phosphatase 1 regulatory subunit 1)
- IL1RAP (interleukin 1 receptor accessory protein)
- MAF (MAF bZIP transcription factor)
- LNX1 (ligand of numb-protein X 1)
- MEF2C (myocyte enhancer factor 2C)
- TMA16 (translation machinery associated 16 homolog)
- DCUN1D5 (defective in cullin neddylation 1 domain containing 5)
- TLCD3A (TLC domain containing 3A)
- MAX (MYC associated transcriptional regulator X)
- POP5 (POP5 ribonuclease P/MRP subunit)
- TIMM13 (translocase of inner mitochondrial membrane 13)
- TOGARAM1 (TOG array regulator of axonemal microtubules 1)
- NR2C2 (nuclear receptor subfamily 2 group C member 2)
- FKRP (fukutin related protein)
- ORMDL2 (ORMDL sphingolipid biosynthesis regulator 2)
- MAPK8 (mitogen-activated protein kinase 8)
- MTA1 (metastasis associated 1)
- CYB5R3 (cytochrome b5 reductase 3)
- DISC1 (DISC1 scaffold protein)
- SLC35A5 (solute carrier family 35 member A5)
- C6orf120 (chromosome 6 open reading frame 120)
- ZNF626 (zinc finger protein 626)
- HSPA12A (heat shock protein family A (Hsp70) member 12A)
- DAD1 (defender against cell death 1)
- SP3 (Sp3 transcription factor)
- RBM14 (RNA binding motif protein 14)
- SOX5 (SRY-box transcription factor 5)
- ADAMTS12 (ADAM metallopeptidase with thrombospondin type 1 motif 12)
- PSMD2 (proteasome 26S subunit ubiquitin receptor, non-ATPase 2)
- MAGOH (mago homolog, exon junction complex subunit)
- SMAD2 (SMAD family member 2)
- ZSCAN5A (zinc finger and SCAN domain containing 5A)
- CTCFL (CCCTC-binding factor like)
- SMN1 (survival of motor neuron 1, telomeric)
- CDCA4 (cell division cycle associated 4)
- SLC66A3 (solute carrier family 66 member 3)
- RSU1 (Ras suppressor protein 1)
- MARCHF6 (membrane associated ring-CH-type finger 6)
- BCL2L1 (BCL2 like 1)
- CITED4 (Cbp/p300 interacting transactivator with ED-rich tail 4)
- LRRC23 (leucine rich repeat containing 23)
- PNKD (PNKD metallo-beta-lactamase domain containing)
- ALG14 (ALG14 UDP-N-acetylglucosaminyltransferase subunit)
- DRG2 (developmentally regulated GTP binding protein 2)
